CPC006 A549 6H-qs 11-10.0
Homo sapiens, Enrichr library LINCS L1000 Chem Pert

Set type: genes differentially expressed after treatment with a drug or compound
Resource: https://clue.io/

Up-regulated or higher (58):
EN1, CLCNKB, GTF2H3, CHMP1B, AQP1, DTL, EPAS1, COL1A1, HMGA2, BCLAF1, ASAP3, AKAP9, AMACR, FBXL12, FFAR2, CCL5, CD163, KANSL2, CPNE3, CA4, JPT2, RAB21, ZXDB, FAM149B1, CDC25B,
E2F3, EHD1, CNPY2, ALOX5AP, TCF12, NOS3, ZWINT, CHML, ZSWIM1, NRXN3, XBP1, ATXN10, BHLHE40, BAHCC1, EHMT1, HOXB8, ATP11B, ARHGAP35, ZXDC, ARHGAP19, FMO2, MEST, SIRT3, NPY, ATP2B1,
CTBP2, CARMIL1, SPAG7, CLDN7, ANXA2P1, CCR9, EFCAB11, HDAC6

Down-regulated or lower (7):
CPOX, GNAT1, LOC100170939, LYSET, NFIB, PTK2B, WWC2
